# FABP7

Organism: Homo sapiens
Source: Harmonizome dataset CM4AI KOLF21J CRISPRi Gene Perturbation Atlas
Set type: gene perturbation
Association: gene-gene perturbation associations by differential expression of gene A following perturbation of gene B
Measurement: gene expression by RNA-seq

Increased expression (208):
DTHD1, UGT1A8, EPPIN, DGAT2L6, SERPINE1, DEGS2, PCDHGB3, RASSF10, PAX2, LILRB5, CELF3, FBXL8, ROBO4, PCDHA5, FAM153A, FER1L6, SIX3, PLEKHG7, NYAP2, HTR6, CARD18, SCG2, ASB17, OLFM4, OC90,
GNRHR, MUC20, CRYGS, TMCO5A, IL2RA, MPL, IKZF3, GYS2, SPDYE11, KCNE4, ZNF324B, TAL2, ARSF, SLC39A4, UBE2U, NRROS, TRPV6, NCKAP1L, NOTUM, TDRD9, LOC105378220, GNG14, MSANTD5, GIPC3, MT3,
PTH1R, AVPR1B, SPI1, RSPH4A, OR9H1, ASB5, TRARG1, DYNLT4, VXN, STRIT1, SPMIP3, TMA7B, MINDY4B, H3C4, STPG3, ODAPH, ATP5MGL, H2BC3, BDKRB2, TSPAN8, SEMA3G, ARHGEF38, MIA, ADGRG1, TLR7,
TMEM235, CKM, CALCA, THPO, CCR9, CELA2A, C7orf57, LY6H, IMPG2, MLANA, NDP, CNTN6, ASZ1, PTH, BLNK, CLEC17A, TEX101, CGB2, B4GALNT2, SYNGR4, ELANE, BATF2, FZD1, CTSF, MOBP,
CARNS1, FUT6, VTCN1, INSL6, TEKT1, OTP, CASQ2, GLT6D1, ZC3H12D, LRRC32, SLC17A8, EMP1, POU2AF1, CDH10, CAMK2A, GLOD5, KCNN4, EFCAB3, NXNL1, OR56A4, P2RX3, DEFB135, RFPL1, CYP8B1, PRPH,
KCNV1, ZBED6, STEAP4, ANGPTL3, FOXG1, ASCL5, NEUROD2, GOLGA8R, GBA3, TMEM52B, CD22, FOXS1, TGM5, TPH1, EN2, PCDHGA12, DDX53, PNLDC1, GAD2, TAS2R41, ANXA8, TTC22, EOMES, TGM4, SMPD1,
GAS2L2, LHB, PSMA8, SLC36A2, KCNH3, RTN4RL1, PADI1, SAXO4, ZNF771, STKLD1, ZNF99, RPS23, ELAVL1, NOS2, OR2A42, SERPINF2, SNAI2, DACT3, ITLN2, SLC35F5, ZNF678, SLC39A9, GPLD1, VDAC2, MRPL11,
GREM2, COL8A1, MIGA1, HDGFL3, ZNF124, GALNTL5, SLC46A2, CFAP58, SMIM17, EFNB3, DNAAF8, TBPL2, TCF7, LCN10, OR2A1, TLE3, MAN2B1, DEFB134, MSANTD2, HS3ST3B1, RBMXL1, GPATCH2L, SYN2, HIGD1A, NAALADL1,
GNA14, PLEKHA7, PHF8, TNFAIP2, DDX24, ZCCHC8, TBC1D23, FSCN3

Decreased expression (88):
- BMP8A (bone morphogenetic protein 8a)
- TMEM238L (transmembrane protein 238 like)
- YOD1 (YOD1 deubiquitinase)
- MYH15 (myosin heavy chain 15)
- KCNJ13 (potassium inwardly rectifying channel subfamily J member 13)
- KCTD4 (potassium channel tetramerization domain containing 4)
- ANGPTL7 (angiopoietin like 7)
- CLEC2L (C-type lectin domain family 2 member L)
- PDE6A (phosphodiesterase 6A)
- PCDHB13 (protocadherin beta 13)
- LOC390937
- IZUMO3 (IZUMO family member 3)
- KISS1R (KISS1 receptor)
- CPLX4 (complexin 4)
- PLXDC1 (plexin domain containing 1)
- BAAT (bile acid-CoA:amino acid N-acyltransferase)
- TRIM73 (tripartite motif containing 73)
- TMEM179 (transmembrane protein 179)
- SIAH3 (siah E3 ubiquitin protein ligase family member 3)
- CDHR4 (cadherin related family member 4)
- ACSL5 (acyl-CoA synthetase long chain family member 5)
- TMPPE (transmembrane protein with metallophosphoesterase domain)
- CLUL1 (clusterin like 1)
- PLCD4 (phospholipase C delta 4)
- ANO9 (anoctamin 9)
- MYH7B (myosin heavy chain 7B)
- PIRT (phosphoinositide interacting regulator of transient receptor potential channels)
- GNGT2 (G protein subunit gamma transducin 2)
- HAL (histidine ammonia-lyase)
- SCOC (short coiled-coil protein)
- BTBD8 (BTB domain containing 8)
- SMIM14 (small integral membrane protein 14)
- DOC2B (double C2 domain beta)
- TBC1D22B (TBC1 domain family member 22B)
- BIK (BCL2 interacting killer)
- CADM3 (cell adhesion molecule 3)
- USP35 (ubiquitin specific peptidase 35)
- LONRF2 (LON peptidase N-terminal domain and ring finger 2)
- PANO1 (proapoptotic nucleolar protein 1)
- REC114 (REC114 meiotic recombination protein)
- IL18 (interleukin 18)
- CEBPD (CCAAT enhancer binding protein delta)
- SLC25A28 (solute carrier family 25 member 28)
- CTSH (cathepsin H)
- KIF5B (kinesin family member 5B)
- CNTN1 (contactin 1)
- HNRNPM (heterogeneous nuclear ribonucleoprotein M)
- HIPK2 (homeodomain interacting protein kinase 2)
- CSTB (cystatin B)
- ARHGEF33 (Rho guanine nucleotide exchange factor 33)
- SDAD1 (SDA1 domain containing 1)
- VAPB (VAMP associated protein B and C)
- SNRPA (small nuclear ribonucleoprotein polypeptide A)
- LPL (lipoprotein lipase)
- C4orf50 (chromosome 4 open reading frame 50)
- ABO (ABO, alpha 1-3-N-acetylgalactosaminyltransferase and alpha 1-3-galactosyltransferase)
- RBPJL (recombination signal binding protein for immunoglobulin kappa J region like)
- KLHDC1 (kelch domain containing 1)
- GARIN1B (golgi associated RAB2 interactor 1B)
- ARRDC2 (arrestin domain containing 2)
- FHIP1B (FHF complex subunit HOOK interacting protein 1B)
- PALD1 (phosphatase domain containing paladin 1)
- SPAST (spastin)
- HIGD1B (HIG1 hypoxia inducible domain family member 1B)
- ZNF562 (zinc finger protein 562)
- TPTE2 (transmembrane phosphoinositide 3-phosphatase and tensin homolog 2)
- CFAP90 (cilia and flagella associated protein 90)
- PCSK2 (proprotein convertase subtilisin/kexin type 2)
- ACSL6 (acyl-CoA synthetase long chain family member 6)
- HNRNPAB (heterogeneous nuclear ribonucleoprotein A/B)
- RAB3IP (RAB3A interacting protein)
- ZW10 (zw10 kinetochore protein)
- REX1BD (required for excision 1-B domain containing)
- APPBP2 (amyloid beta precursor protein binding protein 2)
- SPATA16 (spermatogenesis associated 16)
- PMP22 (peripheral myelin protein 22)
- OPCML (opioid binding protein/cell adhesion molecule like)
- CDH2 (cadherin 2)
- VASH1 (vasohibin 1)
- PTPRK (protein tyrosine phosphatase receptor type K)
- MEX3B (mex-3 RNA binding family member B)
- ZFP91 (ZFP91 zinc finger protein, atypical E3 ubiquitin ligase)
- FCHSD2 (FCH and double SH3 domains 2)
- PPID (peptidylprolyl isomerase D)
- ASPH (aspartate beta-hydroxylase)
- CAV1 (caveolin 1)
- ELOVL1 (ELOVL fatty acid elongase 1)
- BAALC (BAALC binder of MAP3K1 and KLF4)
